Organism: Homo sapiens
Source: Enrichr library LINCS L1000 Chem Pert Consensus Sigs
Set type: genes differentially expressed after treatment with a drug or compound
Resource: https://maayanlab.cloud/sigcom-lincs/#/Download

Up-regulated or higher (245):
ABCA8, ABCB6, ABCC4, ABHD4, ACSL1, ACVR1B, ADGRF5, ADM, ADRA2A, AGR2, AK4, AKAP7, AKR1B10, AKR1C1, AKR1C2, AKR1C3, ALAD, ALDH3A1, ANGPT1, ANK2, ANP32E, ANPEP, AOC1, APLP2, AQP3,
ASAP1, ASPA, ASPH, ATG3, ATP1B3, ATP5MC3, ATP6V1H, ATP8A1, BHMT2, C5AR1, CBX1, CCNF, CD302, CD36, CD93, CDC20, CDC25B, CEACAM5, CEBPB, CHST2, CNTNAP2, COL14A1, COL5A2, COL6A3, COTL1,
COX5A, CPT1A, CST1, CXCL12, CXCL14, CYCS, CYP1B1, CYTIP, CYTL1, DACT1, DAPK1, DDX3X, DIO1, DLC1, DMD, DPP4, DPYD, DSG3, EAPP, ECM2, ECPAS, EIF1AX, ELOC, EPB41L3, F2RL1,
FBXL12, FCGBP, FGFR3, FH, FILIP1L, FMO1, FYB1, FZD5, G6PD, GCLM, GGH, GIMAP6, GLB1L2, GNAQ, GNAS, GNG11, GPI, GPX2, GREB1, GSR, GUCY1A1, HACD2, HEPH, HMG20B, HMOX1,
HSDL2, HSPB8, HTATIP2, IARS2, IFRD2, IGF2BP3, IKZF1, IL6R, IMPA2, ITGA6, ITM2A, JAM3, JUNB, KCNJ8, KCTD9, KLF4, KLK10, KLK6, KPNB1, KRT2, LAMB1, LAMC1, LAMP5, LEF1, LIPG,
LMCD1, LPAR1, LRP8, LRRN3, LSM5, LYPLA1, MAF, MAFB, MAL, MATN2, ME1, MEOX2, MERTK, MFAP3L, MFHAS1, MFSD12, MMP3, MPPED2, MRPL15, MRPS2, MSANTD2, MTUS1, MYOF, NID1, NID2,
NOLC1, NQO1, NQO2, NRCAM, NSMAF, NTRK2, OGN, OLFM1, PABPC4, PAPSS2, PCDH9, PCK1, PCSK5, PELI1, PGAM1, PHACTR2, PIGB, PIK3C2B, PIR, PLXDC1, PPARG, PPP2R1B, PRKCA, PRKDC, PRODH,
PSMD11, PTDSS1, PTK2, PTPRN2, PVALB, QPCT, RAMP3, RASA4, RCAN2, RET, RGS5, RHOBTB3, RIOX2, RNF13, RNF38, S100A10, S100A12, S100A7, S100P, SCD, SCML1, SCPEP1, SDHD, SELL, SERPINA6,
SIK1, SLC2A1, SLC37A4, SLC3A2, SLC7A11, SLC7A5, SLC7A7, SLIRP, SMAP1, SMC1A, SNAI2, SPP1, SPRR2B, SPTSSA, SQSTM1, SRM, TAC1, TALDO1, TATDN2, TCN1, TERF1, TGFBI, THBD, TIPARP, TKT,
TMEM38B, TOB1, TRAPPC2, TRIM29, TSKU, TSPAN7, TSPAN8, TSPYL5, TXN, TXNRD1, UBE2S, UCHL1, UCP2, UGDH, USH1C, VCAN, VWF, XPA, ZBTB20, ZFAND5

Down-regulated or lower (245):
AAMDC, ABI1, ADAMTS1, ALCAM, ALDH1A3, ALOX5AP, AMDHD2, APMAP, APOC1, APOC2, ARFGAP3, ARHGAP22, ARMCX2, ARNT2, BCHE, BEX1, BIK, BLNK, BMI1, BST2, C1QA, C1QB, C3, C4BPA, CAMK2N1,
CAPG, CARHSP1, CASP2, CCL20, CCL4, CCL5, CCL8, CCN2, CD40, CDK5RAP3, CDR2L, CFB, CFLAR, CHMP4A, CLDN4, CLGN, CNPY3, COG7, COL4A5, COMMD3, CP, CRIP1, CRIP2, CRYAB, CSNK1E,
CXADR, CXCL1, CXCL10, CXCL6, CYBRD1, DDX3Y, DHRS1, DNAJA3, DNAJC6, DNALI1, DOCK4, DRAM1, DUSP6, DYNLT1, E2F2, EFHC1, EFNA1, EIF1AY, EIF5A, ELF3, EMP1, ENO2, EPN2, ERBB2, EREG,
FABP6, FAM114A1, FAM171A1, FGG, FOXC1, GABRP, GDPD5, GJA1, GLOD4, GLUL, GPRC5A, GPX1, GRIA2, GTF3A, GZMA, GZMB, HAMP, HBB, HLA-DQA1, HOMER3, HOXA5, HSPA13, IFI44L, IFI6, IFITM1,
IFITM2, IFITM3, ISG20, ITGAE, JCHAIN, KAZN, KCTD14, KDELR3, KDM5D, KHDRBS3, KIAA0040, KLF6, KLHDC2, KRT17, KRT19, KRT7, LAPTM5, LGALS1, LIF, LRIG1, LTF, LUM, MAMLD1, MAP4K4, MGP,
MLF1, MMP7, MORF4L2, MS4A1, MT1E, MT1F, MT1G, MXRA7, MYB, MZB1, NAGK, NARF, NCAM1, NKG7, NNMT, NPY1R, NUP85, NXN, OBSL1, OGA, OLIG2, OSMR, PACSIN2, PAK1, PAPSS1,
PCNA, PFDN5, PGGHG, PKIG, PLEKHO1, PLK2, PPFIBP1, PPP1R3C, PRAF2, PRSS21, PRSS8, PSMD10, PXDN, PYCARD, QDPR, QSOX1, RAB13, RALGDS, RARRES1, RARRES2, RBPJ, REEP1, RGS10, RMND5B, RNF167,
ROPN1B, RPS27L, RRBP1, RUBCNL, S100A4, SAA4, SAT1, SCGB1A1, SCUBE2, SDC4, SEL1L3, SELENOP, SEMA4C, SERPINA3, SERPINA5, SERPINE2, SERPING1, SESN1, SFTPA2, SH3BGRL, SLC38A2, SLC43A3, SLPI, SOD2, SOX11,
SOX4, SOX9, SPAG4, SSR2, SSR4, ST6GALNAC2, STX8, SYT17, TBC1D9, TCEAL9, TESMIN, TF, TGFBR2, TGM2, TLE2, TMEM158, TMEM45A, TMEM59, TMSB15A, TNFRSF12A, TNFSF10, TPM2, TPSAB1, TPSB2, TRAF4,
TRIM22, TSC22D1, TUBA1A, TUBB6, TXNDC9, UAP1, UFC1, VAMP5, VAMP8, VKORC1, VPREB3, VSIG4, VTCN1, XCL1, YBX3, YME1L1, YPEL1, ZBED2, ZDHHC4, ZNF91

Set: HP-163
